# BRD-K81956993

Organism: Homo sapiens
Source: Harmonizome dataset LINCS L1000 CMAP Chemical Perturbation Consensus Signatures
Set type: small molecule perturbation
Association: gene-small molecule associations by differential expression of gene following small molecule perturbation
Measurement: gene expression by L1000 assay

Increased expression (290):
PCBD1, FAM169A, RPA1, MALT1, PHOX2A, AFP, RAB25, PWAR5, KRT8, SPOCK2, H3-3B, ANGPT2, MINAR1, ARHGEF26, BBS4, TBP, KCND2, FZD5, ZNF415, GPRASP1, APOA2, SYCP1, SLC30A4, PEG3, APOB,
RNF32, ELP4, DUSP9, ID4, RNF121, SAR1A, FAM168A, PIWIL1, NFKBIB, LUC7L, ZBTB10, SCN1A, NAP1L2, ZBED2, AGTR2, ZFP37, IDH1, PRKD1, GMDS, GYG2, ELMO2, LSAMP, SGPL1, SOHLH2, APOL2,
ABCG2, KRT19, PSMC2, MAGEA12, NRCAM, LAMB1, PPEF2, NUP85, AHSG, SLC26A4, CITED1, ZNF266, PNISR, SLC25A31, CLIC1, SCAPER, ZFPM2, CD83, BBS9, FZD3, EPCAM, SLC2A3, CDK8, PSMF1, TCAF1,
TCEAL2, ACKR3, MTTP, RPE65, PELO, RIT2, NQO2, GPC3, PLOD2, HSD17B8, ZNF112, RWDD2A, MAGEA3, NAP1L3, PURG, ZNF83, DPY19L1P1, TSHR, TFRC, ARL4D, LPAR4, MAGEA8, DIRAS2, SOAT2, COL5A2,
CALCOCO2, LZTS1, STXBP5L, ST8SIA1, VIL1, PHF14, SLC39A4, CLGN, IGFBP1, CXADR, TUBB2A, PDE1A, RAP2B, GBP2, PLEKHA8P1, CADPS, RCAN3, EDNRA, SUPT3H, IQGAP2, LRRTM4, LHFPL2, BUB1B, HS2ST1, PODXL,
VSTM4, TRPM1, MPPED2, TRMT44, MTARC1, APOA1, DOLK, SNX10, CCDC181, STAT5B, AMIGO2, PPP4R3B, TPTE, NR1H3, MAGEA1, FNBP1L, NOTCH4, NLGN4Y, TMOD2, CRTAM, SLC37A1, MCM2, MICA, VNN1, TBC1D30,
FER, CT62, NSFL1C, SOBP, KLF3-AS1, ROCK2, ASTE1, SLC14A1, SYNGR3, CACNA1G, RHOF, AVL9, MCF2, SLCO5A1, UPK3B, LOXL2, IGSF3, CRYBG2, SNHG20, ASTN1, PIR, RARS2, OR7E14P, HNRNPM, ARHGEF10L,
DGKE, DENND5B, SERPINB8, WRAP73, KCNB1, UBE2O, STAMBPL1, ARG2, TTR, GPRC5C, NKX3-2, ZNF711, UPK3A, TOX, SSH1, SULT1A2, PDE10A, DSP, SDAD1, GRAMD1B, ADM, SNHG14, DAZL, RABGAP1, WASF2,
PRDX1, TLL1, ACSL6, SLC23A2, ALPI, ATF3, TMEM74B, ASGR1, B4GALT3, PRND, DTNA, RALGPS1, ZPBP, PRKN, CAPRIN2, SEMA4G, CCT3, GARS1, SLC3A2, DDX25, PDE9A, NPAS3, ZNF214, TRIM58, EPHA5,
RIOX2, HEPH, SSH3, EPPK1, ADGRG6, NAALAD2, DLG5, GALR2, TEX13A, BPGM, DNASE1, TRPC1, TDRD3, RUNX1T1, DZIP3, CPLANE1, TENT5C, PDE8B, ARHGAP6, COIL, ASCC1, UST, TASP1, CD34, ZNF442,
MAPRE1, TIMP4, RADX, DHX16, TTTY15, ZNF813, DDX4, KANK2, PJA1, UIMC1, BMP7, CALB1, NUP62CL, USP9Y, HGD, PNN, SLC35F5, SNX1, PARP4, BCAP29, PKD2L2, ARMCX6, CFDP1, RBM25, MATCAP2,
BEAN1, FGF12, ZNF528, KLHL23, HOXA2, RPGRIP1, YBX1, DFFB, GRHL2, TRIM24, DACT1, NME1, C1orf116, FAM120C, U2SURP

Decreased expression (357):
POLR2I, TXNDC9, CHERP, RPS6, COX6B1, CNTN2, SEC14L5, PNKP, EIF3K, CPA4, TFCP2L1, RPL36AL, NFATC4, CAPNS1, CADM3-AS1, MMADHC, UBA2, IL12RB2, EPS15L1, TMEM147, RPS17, ZNF146, ERICH1, TBCB, TCL1B,
SCNM1, NECAB2, SLC6A15, SCN4A, DENND6B, RGSL1, OR1F2P, TMEM131, ATG16L1, VPREB3, GABRR2, ZNF444, RPL4, DNAH3, ROS1, PXMP4, SH2D3C, INE1, FRMD1, ERCC1, IDH3G, UBA52, WDR62, CXCL14, LSM14A,
CACNG3, OR1D2, ALPL, FXYD3, XPNPEP3, RPL36, CIAO1, RYR1, ACP5, TASL, OLA1, PCLO, MT4, RBM42, MT1E, PCGF1, RPL14, SYN1, MEPE, RAB11FIP5, HLA-F-AS1, PZP, PIGR, CAMKV, UNC50,
GOT2, DOC2A, BEST2, HPN, GJD2, ARL5A, MOB3B, AK5, RPL17, KCNMB3, KPLCE, GHRHR, CDHR1, COX5B, C5AR2, PPP2R3A, IL18BP, LST1, RPS29, HRH2, PTPRT, HPRT1, IRX4, SLC67A1-AS, STARD7,
FAM32A, CHM, RPL12, OR1F1, LAMP2, GDF5, SEZ6L2, VPS35L, C6orf15, NDUFAF3, NPAP1, CST8, KIR2DL1, CHRM5, SLC28A1, SERHL2, NHP2, HCP5, SNRPD2, UQCR11, USP4, HSPA2, SDHAF1, ARHGAP33, E2F2,
ITGB6, PTPRO, KMT2B, KCNS3, SCNN1B, ZNF536, LAMP3, HAO2, TFDP3, DDN, KRCC1, CD1C, ATP2A1, NOVA2, POLH, TAF2, NIPAL2, RPA4, DNASE1L1, CPB1, ADH1C, CIT, PLAU, HOXD13, CEP15,
THBD, THNSL2, ACKR2, GCC2, MLH1, GCK, MRAP, ERCC4, ATP5MC2, PHB2, SCGB1A1, IL36A, NOX1, STAB2, RPL29, RPL23AP32, MDM2, SNX29, LTBR, NAT2, MYOZ1, CA7, NOS1AP, SLC66A3, SULT1B1,
OR2H2, FRYL, DNAAF1, TUBA4B, PAQR4, RORC, ECEL1, LRRC23, RPL26, SPINK5, LUZP4, ART1, MED9, KCNK7, NCSTN, COX7A2, R3HDM1, PFKFB4, MOBP, RPS16, ESRRB, RUVBL2, CAMK2A, ZBTB16, FSTL4,
ATP12A, CXCR1, ITIH4, SPIB, SCN1B, IFIT2, EIF3F, KIF14, CLEC4A, ZNF446, CISH, RUFY3, MICU2, SYTL2, PSTPIP2, SFTPC, SGCA, MYL3, H1-6, SEMA4C, RASAL1, NPY1R, STEAP1B, KCNN1, PSG9,
ERC1, B2M, TCL1A, DCAF10, DNAH2, ZNF500, FAHD2A, EIF2S1, RBM3, DZANK1, GUCY1A2, ARSF, IRF9, TCTA, DCTN4, H2BC9, ADM2, SLC5A5, CAPN9, ELOB, RPL24, GNE, ADPRH, OR7C2, CHP1,
CYP7B1, HOXB5, SEZ6L, SLC17A7, SIPA1L3, PRTN3, EEF1B2, TRIM10, FAM174C, CDSN, PCSK6, LCE2B, GAB1, ATP13A1, CEP170, SYN3, REPS2, RPL13, C11orf16, DUSP26, SYP, RITA1, ELAPOR1, KANSL3, RAPGEF5,
TOGARAM1, BLK, POLR1B, PRR36, SLC35E1, OR7C1, CREBBP, IGF2BP1, PGLS, CD1A, FASTKD1, SLC6A13, KIR2DS4, AMPD1, POPDC3, MTHFD1, SLURP1, DNAI4, RPL6, ZNF250, OGFRL1, RPL37A, ARL8B, ATP5ME, UGT8,
SHBG, CD207, FUT3, CCL17, PLCB2, FXYD1, HUNK, XAF1, CACNB3, MILR1, ARIH1, ZNF8, SCNN1G, UROS, DCTN1, ACTR10, COX6A2, MCM6, G6PC2, EFR3B, SH3BGRL3, PHC3, DAPP1, RCVRN, CAPN3,
APBB1, BRSK2, GABRB2, TNFSF14, SHC3, KRT33A, NDUFA3, IRX5, ADAMTS8, MAPRE3, PTMA, CLTA, FGF6, ENDOD1, GDI1, MYO3A, CD101, SERPINB7, ITGA10, CD22, SCN8A, LY86, ATP5PO, PKP4, CEP170B,
ECHDC3, DARS2, DNASE1L3, PRPF40A, SDF2, CDK18, PRR34
